Gene set: CPC006 NCIH596 6H-mln2238-10.0
Species: Homo sapiens
Database: Enrichr library LINCS L1000 Chem Pert
Set type: genes differentially expressed after treatment with a drug or compound
Resource: https://clue.io/

Up-regulated or higher (93):
SLC22A5 RPL31 ERC2 SLC30A10 CTRB2 ASRGL1 UBE2C ZNF586 AP2S1 PHKB ITGB1 SRC PLP1 SQLE PDE6G SLC3A2 IFNA2 NREP GYG2 DMP1 CCL25 NR0B1 SSTR3 RPP38 RNASEH2A
SRGN APOE DTNA RIMS2 SLC38A7 CIAO3 HOMER2 PLSCR2 ZNF821 SPINK2 CCKBR EMC7 HSP90B1 TRIB3 DDX28 IL6ST SPPL2B PLS3 UBQLN2 C5 SLC22A1 RPL18 PLXNB1 RGS5 L1CAM
TAF4 PLSCR4 MNAT1 PPP1R14B HTRA1 NQO2 AK2 TRIM13 SLC25A4 CLN5 NR0B2 RFPL2 PTPRJ CARMIL1 PRC1 MELK PODXL SPN DICER1 PLXDC1 ZNF83 SIKE1 RFX1 CSRP1 ARID5B
PRX ZKSCAN5 SOD2 CLDN7 HNF4G CCHCR1 CORO1A SYK PLXNA1 ZBTB35 HERC6 SLC29A1 APBA1 ELAC2 ITGA2B TBC1D1 KNL1 POLR3F

Down-regulated or lower (92):
ACAA2, AKR1C1, AMACR, ANK2, AP2S1, APEH, ARHGEF17, ARL3, ASMT, ATF5, ATP5MG, ATP6V0C, ATP9A, BABAM2, BCL2, BCL7A, BCLAF1, BHLHE40, CACFD1, CAPN1, CASP10, CCDC33, CCDC40, CCL5, CD33,
CD3E, CDC5L, CDKN2D, CDX1, CENPM, CEP85, CHN2, COMT, CPNE6, CRYGC, DCAF11, DCAF8, DDX27, DENR, DIRAS3, DRD1, DUSP4, EHMT1, EIF2B3, EPHB1, ERAP1, ERGIC3, FDFT1, FOXG1, GCAT,
GFPT1, GRM5, GUF1, H2BC8, HLA-DOA, HLA-DRA, HLTF, KANSL1L, KCND3, KDSR, KIAA0509, LINC01565, LOC100170939, MBNL2, METTL4, MFNG, NOC2L, NPHS1, NPHS2, NPR2, NR2F6, NRF1, NRXN2, NTRK2, PNLIPRP2,
POP4, PSMG1, RAB11FIP2, RAC2, RAP1GAP, RPAP1, ST7, STAT3, ZNF783, ZNF787, ZNF79, ZNHIT2, ZNHIT3, ZNHIT6, ZSCAN12, ZSCAN16, ZYX
